Organism: Homo sapiens
Source: PTMsigDB
Category: sites that change under a drug in P100 assays

Proteins with sites that go up (55):
- ACIN1 (apoptotic chromatin condensation inducer 1): S561 up
- AFAP1L1 (actin filament associated protein 1 like 1): S745 up
- AJUBA (ajuba LIM protein): S263 up
- ALS2 (alsin Rho guanine nucleotide exchange factor ALS2): S1335 up
- ANLN (anillin, actin binding protein): S323 up
- ANXA2 (annexin A2): S127 up
- ARHGAP23 (Rho GTPase activating protein 23): S423 up
- ARHGEF16 (Rho guanine nucleotide exchange factor 16): S191 up
- BAG3 (BAG cochaperone 3): S173 up; S279 up
- BIN1 (bridging integrator 1): S331 up
- CAMSAP1 (calmodulin regulated spectrin associated protein 1): S862 up
- CBS (cystathionine beta-synthase): S199 up
- CDC37 (cell division cycle 37, HSP90 cochaperone): S13 up
- DPF2 (double PHD fingers 2): T176 up
- HEXIM2 (HEXIM P-TEFb complex subunit 2): S53 up
- HMCES (5-hydroxymethylcytosine binding, ES cell specific): S295 up
- HSF1 (heat shock transcription factor 1): S363 up
- HUWE1 (HECT, UBA and WWE domain containing E3 ubiquitin protein ligase 1): S1084 up
- INF2 (inverted formin 2): S359 up
- KHDRBS1 (KH RNA binding domain containing, signal transduction associated 1): S20 up
- LATS1 (large tumor suppressor kinase 1): S613 up
- LIMA1 (LIM domain and actin binding 1): S604 up
- LIN54 (lin-54 DREAM MuvB core complex component): S310 up
- LMNA (lamin A/C): S22 up
- MAP1S (microtubule associated protein 1S): S582 up
- MAPK3 (mitogen-activated protein kinase 3): Y204 up
- MARCKSL1 (MARCKS like 1): S36 up
- MYPN (myopalladin): S101 up
- NCBP1 (nuclear cap binding protein subunit 1): S22 up
- NEFM (neurofilament medium chain): S680 up
- NUP107 (nucleoporin 107): S86 up
- PCM1 (pericentriolar material 1): S159 up
- PDLIM7 (PDZ and LIM domain 7): T251 up
- PHF6 (PHD finger protein 6): S199 up
- PLEKHA5 (pleckstrin homology domain containing A5): S855 up
- PPFIBP1 (PPFIB scaffold protein 1): S37 up
- PPIG (peptidylprolyl isomerase G): S356 up
- PPP1R1B (protein phosphatase 1 regulatory inhibitor subunit 1B): S45 up
- PRKCA (protein kinase C alpha): S226 up
- RSL1D1 (ribosomal L1 domain containing 1): S361 up
- SH3BP1 (SH3 domain binding protein 1): S544 up
- SLC4A1AP (solute carrier family 4 member 1 adaptor protein): S466 up
- SMARCA5 (SNF2 related chromatin remodeling ATPase 5): S116 up
- SPAG1 (sperm associated antigen 1): S418 up
- SUGP1 (SURP and G-patch domain containing 1): S485 up
- TK1 (thymidine kinase 1): S13 up
- TNIP1 (TNFAIP3 interacting protein 1): S266 up
- TNS1 (tensin 1): S1297 up
- TOP2B (DNA topoisomerase II beta): S1552 up; S1581 up
- TPD52L2 (TPD52 like 2): S166 up
- TSC22D4 (TSC22 domain family member 4): S165 up
- ZNF638 (zinc finger protein 638): T1851 up
- ZNF740 (zinc finger protein 740): S44 up
- ZSCAN29 (zinc finger and SCAN domain containing 29): S153 up
- ZZEF1 (zinc finger ZZ-type and EF-hand domain containing 1): S1540 up

Proteins with sites that go down (77):
- ABCF1 (ATP binding cassette subfamily F member 1): S166 down
- ADAR (adenosine deaminase RNA specific): S825 down
- AKAP1 (A-kinase anchoring protein 1): S151 down
- AKAP12 (A-kinase anchoring protein 12): S514 down
- AKIRIN2 (akirin 2): S21 down
- ANP32A (acidic nuclear phosphoprotein 32 family member A): S17 down
- API5 (apoptosis inhibitor 5): S464 down
- ASAP3 (ArfGAP with SH3 domain, ankyrin repeat and PH domain 3): S286 down
- BRSK2 (BR serine/threonine kinase 2): S416 down
- CBX5 (chromobox 5): S92 down
- CCDC137 (coiled-coil domain containing 137): S19 down
- CCDC88A (coiled-coil and HOOK domain protein 88A): S1702 down
- CD44 (CD44 molecule (IN blood group)): S706 down
- CDK1 (cyclin dependent kinase 1): Y15 down
- CEP131 (centrosomal protein 131): S78 down
- CEP170 (centrosomal protein 170): S359 down
- CHAMP1 (chromosome alignment maintaining phosphoprotein 1): S386 down
- CIC (capicua transcriptional repressor): S173 down
- CLASP2 (cytoplasmic linker associated protein 2): S596 down
- CNOT12 (CCR4-NOT transcription complex subunit 12): S672 down
- DNMT1 (DNA methyltransferase 1): S1105 down
- DSTN (destrin, actin depolymerizing factor): S3 down
- EHBP1 (EH domain binding protein 1): S1058 down
- ELFN1 (extracellular leucine rich repeat and fibronectin type III domain containing 1): S735 down
- EPB41 (erythrocyte membrane protein band 4.1): S684 down
- EPB41L2 (erythrocyte membrane protein band 4.1 like 2): S598 down
- GLYR1 (glyoxylate reductase 1 homolog): S130 down
- HNRNPA3 (heterogeneous nuclear ribonucleoprotein A3): S14 down
- HNRNPM (heterogeneous nuclear ribonucleoprotein M): S618 down; S575 down
- JUN (Jun proto-oncogene, AP-1 transcription factor subunit): S73 down
- JUND (JunD proto-oncogene, AP-1 transcription factor subunit): S100 down
- KIF20A (kinesin family member 20A): S878 down
- LARP4 (La ribonucleoprotein 4): S722 down
- LDB1 (LIM domain binding 1): S302 down
- MACC1 (MET transcriptional regulator MACC1): S515 down
- MATR3 (matrin 3): S188 down
- MCM2 (minichromosome maintenance complex component 2): S13 down
- MKI67 (marker of proliferation Ki-67): S357 down
- MLLT11 (MLLT11 transcription factor 7 cofactor): S84 down
- MYO9B (myosin IXB): T1346 down
- NOL7 (nucleolar protein 7): S133 down
- NOLC1 (nucleolar and coiled-body phosphoprotein 1): S508 down; S538 down
- NPM1 (nucleophosmin 1): S139 down
- PA2G4 (proliferation-associated 2G4): S2 down
- PAK2 (p21 (RAC1) activated kinase 2): S141 down
- PAK4 (p21 (RAC1) activated kinase 4): S181 down
- PALLD (palladin, cytoskeletal associated protein): S893 down
- PDCD11 (programmed cell death 11): S926 down
- PKP3 (plakophilin 3): Y176 down
- PLEC (plectin): S21 down
- PPHLN1 (periphilin 1): S73 down
- PPP1R18 (protein phosphatase 1 regulatory subunit 18): S195 down
- PRICKLE2 (prickle planar cell polarity protein 2): S695 down
- PRRC2A (proline rich coiled-coil 2A): S1219 down
- PUM1 (pumilio RNA binding family member 1): S209 down
- RPRD2 (regulation of nuclear pre-mRNA domain containing 2): T723 down
- RPS21 (ribosomal protein S21): S65 down
- RSF1 (remodeling and spacing factor 1): S570 down
- SETD2 (SET domain containing 2, histone lysine methyltransferase): T2056 down
- SHB (SH2 domain containing adaptor protein B): T508 down
- SIN3A (SIN3 transcription regulator family member A): S860 down
- SON (SON DNA and RNA binding protein): S94 down
- SRSF11 (serine and arginine rich splicing factor 11): S449 down
- SVIL (supervillin): S707 down
- SYNPO2L (synaptopodin 2 like): T705 down
- TJP1 (tight junction protein 1): S1545 down
- TNFAIP3 (TNF alpha induced protein 3): S645 down
- TNS3 (tensin 3): T632 down
- TPM2 (tropomyosin 2): S283 down
- TPR (translocated promoter region, nuclear basket protein): S2155 down
- TRIM3 (tripartite motif containing 3): S437 down
- TTYH3 (tweety family member 3): S496 down
- UFD1 (ubiquitin recognition factor in ER associated degradation 1): S247 down
- VASH2 (vasohibin 2): S302 down
- YTHDC1 (YTH N6-methyladenosine RNA binding protein C1): S424 down
- YWHAE (tyrosine 3-monooxygenase/tryptophan 5-monooxygenase activation protein epsilon): S210 down
- ZRSR2 (zinc finger CCCH-type, RNA binding motif and serine/arginine rich 2): S384 down

Proteins with sites that go both ways (5):
- SRRM1 (serine and arginine repetitive matrix 1): S450 down; S560 up; S562 up
- DST (dystonin): S1382 up; S3968 down
- LMNB1 (lamin B1): S393 down; S391 up
- AHNAK (AHNAK nucleoprotein): S5099 down; S135 down; S5752 up
- SRRM2 (serine/arginine repetitive matrix 2): S876 down; T1413 down; S2071 up; S2702 up

Signature: VEMURAFENIB
